Gene list: CPC006 HCC515 6H-osi-906-10.0
Species: Homo sapiens
Database: Enrichr library LINCS L1000 Chem Pert
Set type: genes differentially expressed after treatment with a drug or compound
Resource: https://clue.io/

Up-regulated or higher (29):
KCNS3, AKAP13, ZWINT, ALDH7A1, ETF1, AMELY, PPP1R12B, CDK10, COPS8, SNTB2, CDC42, ITGA8, ADAMTS8, AMDHD2, CLINT1, HIGD2A, AEN, BBIP1, ECEL1, KAZN, GAPDH, ALMS1, DUSP7, DNMT3L, GTF2H2B,
GCAT, SERPINA6, CAPN10, SEC61A2

Down-regulated or lower (13):
- ADRB3 (adrenoceptor beta 3)
- ADSL (adenylosuccinate lyase)
- ANKRA2 (ankyrin repeat family A member 2)
- ART3 (ADP-ribosyltransferase 3 (inactive))
- B4GALT4 (beta-1,4-galactosyltransferase 4)
- CREB1 (cAMP responsive element binding protein 1)
- DLEC1 (DLEC1 cilia and flagella associated protein)
- DPT (dermatopontin)
- FAM234B (family with sequence similarity 234 member B)
- HLA-DMA (major histocompatibility complex, class II, DM alpha)
- RFX5 (regulatory factor X5)
- USP22 (ubiquitin specific peptidase 22)
- ZMIZ1 (zinc finger MIZ-type containing 1)
